Differentially Expressed Soluble Proteins In Cerebral Cortex Of 8 Wk R6/2 Mice PXD004973
Homo sapiens, Enrichr library HDSigDB Human 2021

Set type: gene signatures collected for Huntington's disease research
Resource: https://www.hdinhd.org/

Genes (1540):
GSTM1, PTK2B, RCN2, DENND6B, ATP2A1, EXO5, DNM2, EPHA7, MANF, FABP5P3, AHCYL1, TEKT3, NAA16, SYNGR3, TTYH1, TUB, DENND10P1, SLC27A1, PEX5L, PPP1R16A, LIN7A, ANKS3, SNAP91, LGI1, HDHD3,
COPS5, CD164, ANAPC1, ODF2, HMGB2, DTD1, AMFR, CNIH4, COX6A1, RHOT1, RPL37AP8, B4GALT4, GRB2, MOB3A, SYT10, HSP90AA1, ALYREF, DNAJC6, SEZ6L, YWHAH, MAIP1, YES1, ALKBH4, TTBK1, ANK3,
RNASEL, CSRP1, UGGT2, PADI4, AFG2A, APP, RASA3, KCND1, MKI67, CBX3, CAMK1D, CNTNAP5, MAPK15, ATRX, PSME2, SNRPD3, CLASP1, EIF4A1, RMDN3, NEDD4, CMTM7, GSG1L, SGCD, DSTN, SUN1,
SESTD1, DPYSL5, FXN, KATNAL2, CDC42SE2, COMMD9, GSN, CAP2, EWSR1, CYTH2, NME1-NME2, UQCC2, SPTBN2, WDR53, PGP, ATP6V0A4, PSMC1, ACTR6, MT2A, OTOF, SIPA1L1, FBP2, MRPL24, PSME3, UBTD2,
RAD9A, AIFM1, TUBB4A, TRAF6, ZCCHC18, FABP5, MCEE, C2CD2L, HNRNPK, FAM81A, UBA6, ZNF414, CCAR2, INTS7, PPP1R14B, ACADSB, SCG2, NUDT11, ISY1-RAB43, KCNIP3, RPS10, CIAO1, KRT81, TPMT, KDM7A,
NDUFB8, HSP90AB1, ACTN2, CDC37, CDIN1, WDR91, CDH22, SH3GL2, UQCRHL, GABRG2, LRRC8D, STXBP3, ABCF2, MAPKAPK5, TEX264, PDXK, RFFL, CHGB, SH3BGRL3, HNRNPA2B1, REEP2, ALDH2, NUDT10, ADD2, WASHC4,
ELF3, ZNF334, TUBGCP5, RAB27A, RHOJ, PHOSPHO2, LZTS1, CARHSP1, OTULIN, CASTOR1, HPCAL4, ACBD6, EMX1, PTPRF, GSTZ1, VTA1, HNRNPA1L3, MYOM1, PMEPA1, BAALC, SACS, RAD18, MARK4, SIRPG, SPHKAP,
YPEL1, SRP19, COQ9, NSF, WDR33, PPM1E, NDUFA1, DENND1A, WARS2, CSK, VDAC2, SLC20A1, BRMS1, VTI1B, TAS2R4, CDC20, HSPA12A, ARPC3, KLHL35, PET117, TTC9C, PPP3CB, CRYZ, EPN3, B3GALT5,
HSP90AA4P, SLC6A9, SEH1L, LRATD1, LGALS1, ST6GALNAC4, HIVEP2, CTNND2, DSP, TEKT1, MTMR1, VPS13A, GDAP1L1, ATP5PF, TIMM50, VAMP4, ANP32CP, TRIP12, CD302, BCAS3, GYS1, GSTA2, AEBP2, RUFY2, PRPSAP2,
ZBED3, RAD1, PSMD8, RBX1, BAIAP3, SGMS2, UQCRFS1, BAX, USP7, ACO2, PLCL1, DNAJA3, SARDH, ATP5F1D, SNAP25, SLC25A23, CERS2, RPS20, DNM1L, TSFM, RBM14-RBM4, CHST1, MYL3, DCUN1D2, PRRT1,
SFR1, PLEKHA3, OGA, QARS1, HDGF, ABCB7, PCP4, CAPZB, MVB12A, GPM6A, TMSB10, NIT1, EFHD1, SLC30A3, SNAP29, NDUFB5, MRE11, CFAP45, NAPA, LPAR1, HNRNPA0, CASTOR2, EHD3, PRCC, SERPINB3,
APOA1, CNTN4, NDUFB4, MYL12B, SYN2, SNX14, EXOG, PSMG1, DAG1, DLGAP2, BRK1, SET, POLR3B, VPS33A, GPRIN1, DNAAF1, MOG, SERAC1, HRG, CHTOP, GARRE1, CMC2, UBE2J1, PDE1A, PSMD2,
SNRPB, DRC7, HNRNPU, CALM1, PGAM2, PKM, OSCP1, GNAI1, AFG1L, ELMO3, DNAJA2, PAK3, COA5, RPL31, CLEC10A, HMGCS1, CZIB, PPP1R12A, KLKB1, NDUFV3, ELAVL3, TMEM176A, BRSK2, RRP8, AIG1,
SIRPA, MRNIP, PSMC5, CA2, MGA, NDUFAF4, EPHA4, GSTA1, MRPL12, RBM4, FABP3, CRAT, DDX19A, UFM1, PREPL, WNK4, TSR2, PCSK1N, PMM2, MT1X, INPP4A, SFSWAP, GLO1, MTCH1, MYL6B,
PSMA6, UBQLN2, NME2P1, CLSTN1, CISD1, MYADM, PRRT2, TWSG1, ACTR1A, RAB27B, ARIH1, AGAP3, PHB2, CORO2A, SYNPO, HNRNPA1L2, TMEM179B, GPR75-ASB3, GAP43, IFT43, ARMCX1, DGKI, DLG1, KANK4, KYAT1,
MT3, SNCB, FLOT1, OGFRL1, NUDT16, KRT86, GRID1, NIPAL1, CEP63, ATP5MJ, SORL1, ZCCHC12, VGF, OLA1, DBT, RTP4, MAPRE3, U2AF1, YRDC, AGFG1, MCM4, SRCIN1, SLC25A3, SLC40A1, VAMP2,
CCT6B, UQCRH, PHYHIP, GFOD1, BRD1, MPC2, LDB3, HIP1R, NADK2, MCEMP1, ACTN1, ZNF580, SNCA, LY6G6E, ATCAY, DLAT, SYNJ2, CLVS1, NRBP2, CNTN3, RAB23, ATP2B4, KIAA0232, PLAA, RGL1,
U2AF1L4, GSTM5, MARCHF8, RAB5A, ANKS1B, ATP5IF1, FKBP7, NEFM, PYGM, DPF1, GDAP1, SUMO3, FRAT1, PTMA, SYT11, ALDH6A1, G3BP1, CABLES2, DGKE, RANBP6, TUBB1, SLURP2, TIMM10, PLOD1, UBE2L3,
DCAF11, RPS23, TSC1, CENPU, SCG5, LAGE3, SMG6, FMO1, RASGEF1B, MAPT, FHIP2A, RHOH, RXRB, WASF3, CYP2D7, CCDC187, RAB11FIP5, VPS35L, GRIK3, RITA1, NHSL3, DHRS7, SACK1D, TCEAL3, STMN1,
GRAMD1B, CRELD2, ATAD5, DRG2, CCDC92B, CALM2, KCNJ2, SMARCB1, GPR162, IQCB1, NAB2, ZNF483, PPP3CA, PON1, CHIC2, SLFN12L, SAR1A, NCAM1, IGSF5, PLPP2, ZDHHC5, DET1, ASB3, FAM131B, UQCRFS1P1,
TXNRD1, HNRNPF, LRRC46, KCNJ4, TAF2, DDB1, PRDX5, ERMP1, SNURF, ZNF512, FAM120A, S100B, GNG10, GABRA1, CA1, SRSF3, TRAPPC5, SEC31A, DENND10, PRR15, THYN1, SV2C, GSTA5, LYRM4, UBE2L5,
FKTN, SLC25A25, FKBP1A, NHSL2, BCAP31, ISY1, BAIAP2, STK32B, MPDZ, BLVRA, SDR39U1, DLGAP1, ASNS, CD34, CSNK2B, PACC1, TUBAL3, CERS1, MGME1, RPAIN, DGKB, FUS, AMMECR1, FH, FADS2,
UROD, EXOC2, WWTR1, GRK2, OSBPL11, SSR1, PCBP3, REL, ACHE, MAPK8IP3, PCSK1, SUCLG2, SLC35B2, MAP2K7, CASKIN1, RELL2, FRAT2, SCAMP3, PGD, EEF1G, LMBRD2, CX3CR1, ANO10, ABHD12, TMED7,
ZNF236, EPB41L3, FBP1, SIK3, TLR6, PPP2R5C, WRAP73, THEM4, CSAD, CP, CEP112, RAC3, PDE7A, HMOX1, UBL3, S100A10, DNAL1, COQ8A, SREBF1, MESD, WDSUB1, YBX1, ARF6, IGBP1, TUBB3,
PCYT1B, SMCR8, HPRT1, UPF1, GATD1, ACSL4, TBL3, RPS3, SEC61B, C3, ABI2, GDPD2, DHRS4, PHKB, ALS2, GBGT1, HCN2, SPTBN1, RBMXL2, OLIG1, PSMD5, ELP4, PGAP1, ACBD3, RTN4,
CNRIP1, TMPO, DYNLT3, NUCB2, FSIP1, CACNG2, ATP2B1, HIC2, CST3, GABRG1, IMMT, SLC25A14, ACSL1, CHCHD6, KIAA1217, MRPL41, ARHGEF2, TBPL2, FAIM2, PRRC2C, DHX33, SST, PRMT1, ADK, CFAP97D1,
DYNLL2, LYNX1, NUDT3, CALY, POLR1D, DRAM1, ZNF593, FSTL5, STMN2, SEC23B, UCHL1, EXOC4, SFPQ, FBXL6, SH3BGRL2, SGTA, ANKRD28, SNX1, USP9Y, DDX17, TRAPPC2, LASP1, RNF187, WDR13, RPS28,
WBP2, BCLAF1, TTC38, TANGO2, SQOR, KIRREL2, SYT9, CHAF1B, ACTB, THRAP3, PPIA, MPDU1, LSM4, ZCCHC10, PPIL2, MINK1, SPTAN1, HOMER1, PDPR, BCL2L13, HEATR3, BSN, CA8, ITSN2, LMNB1,
CDS1, NAP1L4, HSP90AB3P, MAFK, NUCB1, CYB5B, RAB35, RBM4B, CYC1, WNK1, TMTC1, GNAS, ARB2A, PRKN, TMSB15A, ZNF316, MSRA, TRRAP, LMNB2, NDUFV2, DNPH1, GSE1, GTF2H3, VIPAS39, NT5DC3,
MTARC2, SYNRG, ERMN, RPL37A, NME2, DNPEP, TXNDC17, FXYD7, ZNF654, MLF1, SLCO1A2, ABCA1, CX3CL1, BIRC6, AGTPBP1, L1CAM, RANBP3, NT5C, COQ10A, RPN2, CNKSR2, EIF2S3B, CAB39L, STUM, PAK2,
SCFD1, USO1, TTC9B, MOSPD2, PRPF8, PRODH, ATP5PD, ATP6V1E1, GPC1, CTNNBL1, ATP6V1E2, CNPY2, TSPAN2, PFKFB4, RAB11A, LAMP2, GGCT, KCNMA1, VTN, NECAB3, GALNT6, YARS2, CWF19L1, CEP89, CDK20,
KCTD10, MFSD2A, SERPINE2, SLC39A12, KIF9, LDHA, HS6ST2, DBNL, ENPP2, KCTD6, TCEAL5, GTF2A1, RIC8A, LRBA, FAM107B, FUOM, PCDH1, STX7, GTF2E1, SUMO2, AP3D1, WASHC5, CANX, SH3BP5, SLAIN1,
YY1AP1, ABCC8, EIF3CL, NLN, FAM171A1, ATP6V0A1, MLEC, CDH13, NXT1, PYM1, ST3GAL5, LYZ, CYRIA, H2AX, RAB36, CMSS1, RPL10L, PTPRS, TPH2, MOB4, TUBG1, LRRFIP2, RHOB, PSMC4, TCEA1,
MAP3K1, DCX, TOB2, FCHO2, IGFBP7, PDPK1, COMP, CPNE7, PHPT1, EHMT2, VAT1, PTRHD1, EIF2B1, AAAS, LMNA, CASK, ATE1, CA13, ATP6V1G2, EMC3, NANS, ROCK2, TBC1D25, MAML2, ITPA,
ULK2, GRIA4, SRSF10, UMPS, PNPO, CYP2S1, ATP1B2, PIP5K1C, DPYSL2, NMT1, MARS2, ATP6V0C, MACF1, KARS1, CYRIB, RIT2, MDH2, FKBP1C, FRRS1L, PPFIA1, SMS, ZBTB22, NCAM2, RPS6, PRDX3,
NDUFB7, ZNF263, DGUOK, ATP6V1B1, AKR1B15, L2HGDH, SLC1A2, TLCD4, CASTOR3P, CSPG5, PEA15, PIN1, UBAC1, PHYHIPL, DLD, SHROOM2, OSBPL3, XPOT, NHLRC1, CALB1, HINT2, CDK4, PSMB1, TRIM2, CELSR3,
MRPL13, SLC2A5, GABBR2, SCRN1, ZCRB1, MICAL3, CHST14, GCLC, AHSG, ARF5, PHYHD1, ABL2, ATP1A2, EBAG9, GLRX, HSDL1, GK2, WASF1, PFN1, PPP2R2A, ALAD, RPL15, PARD6G, OSBPL1A, GSK3B,
AHSA1, TTC19, FRMD6, IL6ST, CALM3, PHF5A, REEP5, SRSF2, PI4K2A, SYMPK, TOMM34, CDC42, TMEM9B, GON4L, SALL3, SPATC1L, RSRC1, SNPH, OLR1, HEBP1, GNA14, HIBCH, MPLKIP, PURA, TANC2,
ZBTB32, CORO2B, NUMA1, DARS1, SDCBP, PEBP1, CLDN11, GCN1, MT-CO2, OSBPL10, SERPINB9, ARID3A, ADGRB3, CDK6, AQP4, HSPA2, BMP4, COX5B, PIK3R1, ABCF2-H2BK1, GRIK2, VCAN, DPYSL4, TBP, LGALSL,
YWHAE, FHL2, SLIT1, RNFT1, RPL38, RASGEF1C, RPS16, SLFN12, DCAKD, TTC32, MYO5A, PCIF1, ALB, MLLT3, VPS33B, DLGAP4, PLPPR4, NDUFS7, UCHL5, USP46, STK39, ARHGAP39, SLC22A4, CRK, SLIT2,
KHK, DCAF17, STRN3, RP2, IFT46, PSMD9, YTHDC2, NEMF, CHGA, APPL1, FGF1, MYH10, HNRNPDL, NBEA, TMEM121B, ACTN4, CAMK2D, NDUFA3, SH3BP1, ANP32A, CD274, ROPN1L, ICAM5, GNB4, FUT8,
BCAM, SCAMP1, GNB2, RANBP1, CAD, FBXO25, DIAPH3, HBE1, GNAL, KIFBP, USP14, ARFGAP2, NAA35, KNOP1, APEX1, MFSD6, SLC22A5, DBN1, SLC8A2, SPPL3, SF1, GNE, DLG3, G6PD, ANP32D,
EZR, PMPCA, TMEM256, CHAF1A, CCDC177, DDI2, HACD2, ACSL6, GLDC, CDC37L1, HSBP1, SLC12A9, RAB26, NDUFAF2, RBMS1, CD86, SEPTIN9, FSCN1, RPLP2, SPARCL1, CLDND1, SDHAF1, TARS2, NUDT22, APLP1,
MYH6, CA4, SLC4A10, ATP5MK, EIF6, TMEM106B, PALLD, PCP4L1, FOXP4, THOC1, TMOD2, USP11, PROSER1, EEF1B2, TFRC, KCNJ10, ABLIM1, SEC22B, ANKRD17, FNBP4, ITPKA, ZNF706, MECR, KLHL25, RNF214,
ASF1B, GLUL, HMGB1, PPP1R9B, TLE5, PINX1, SRGAP2, PSMD3, FBXL16, ZHX3, MMACHC, MPRIP, VEZF1, APBA3, BTBD8, CCDC149, GYG1, CACTIN, CSNK1G3, CAPN2, SLITRK1, ZMAT4, PRMT8, SMC5, P3H4,
KIF21A, ALDH18A1, DNM3, FAH, DYNLL1, TIMM44, GRIA3, YWHAB, SLC17A8, HIPK3, MYO1D, MAD2L1BP, LAT2, NIPA2, SMAD9, STX1B, OSBPL8, RAPGEF4, GCH1, SLC35B1, ABHD14B, HNRNPA3, CDKN1B, MARCHF7, TXN2,
SLC6A3, APOE, DEPTOR, ATP6V1B2, USP4, FMN2, RBM14, MRPS10, CELF2, GPR155, SEC14L5, LRRC57, CYB5R1, FAM114A2, RPL28, PITPNM2, SDE2, NPTN, PPM1A, DST, GLS, HARS1, TFG, MAP2, USP9X,
OSTF1, AGO2, MRPL55, SMPX, COTL1, KRT83, RABGGTA, RB1CC1, PTPMT1, CADM4, PAN2, SERBP1, IGSF8, GON7, CAMK2N2, EID2, ELMOD1, PRDX6, ASB13, CADM2, SDC3, SRRM2, QSER1, LOXL3, HABP4,
GLCCI1, TERF2IP, YME1L1, TUBA3D, CCSAP, SHISA5, CRTC3, RAB33A, SLC24A2, MAP3K4, STAT1, LXN, HIF1AN, ACAD8, CMTR1, VPS35, PCYT2, MEF2A, FKBP3, FZD1, MAOA, ALDH3A2, BABAM2, STK32C, LETMD1,
NEU1, TGM2, MYL12A, CLIP3, ESD, KIF2B, HBP1, CYP2D6, RAP2B, ITGB1, TRIL, BASP1, ATG2B, EPHB2, CNP, STAG1, ACSL3, CRIP1, TMEM132B, PARL, DMGDH, LSM12, ARL6IP5, HNRNPA1, ATP5ME,
UQCRC1, PCM1, CPLX1, NUP54, PEX11B, SSB, EPHA3, SIRPB1, DHRS4L1, CSNK1A1, RUNDC1, TMED7-TICAM2, ATP1A1, GAPVD1, ELP6, ACLY, SMAD2, MRPL16, DDAH2, PTPRN2, RIMS1, LONRF3, EPB41L1, OTUD1, TACC3,
EEF1D, ADAP1, LYNX1-SLURP2, CHMP5, CTBP1, RUVBL1, GNAT2, CRELD1, CREG1, CAND1, ELOVL7, EIF1, PLXDC1, UFSP2, CCT3, CIAPIN1, GSTM2, FAHD1, COPS8, TSC22D3, HSPA12B, RAB11FIP2, SLC4A7, TENM4, SLC35A3,
MAN1A1, TTC39C, PABPC1, CMPK1, USP47, ANTXR2, LYST, DNAJC5, NTRK2, CYP20A1, KAT7, PABPC3, PPP1CC, MAP3K15, SPAG6, RAPGEF3, CAPZA2, DYNC1I2, SF3A2, XPNPEP1, WASL, MOB3C, FASTKD1, SNX33, EEF1A2,
TRAPPC9, SCYL2, NGEF, OXA1L, SEC62, EIF2S3, YWHAG, SF3B5, LY6H, INTS10, PRPF31, TMX1, GAS7, RPH3A, CLU, DAZAP2, RETREG2, DEAF1, CHRNA4, ANGEL2, RARS1, PEF1, NAE1, UBE2O, CHRNA2,
C5, GOLGB1, RUNX1, ADD1, GBP7, TIMCC, SRP14, PTPRT, TXNRD2, TRIM27, FBXW4, ARAF, CHRNA6, MT-ATP8, EIF3C, SNRPN, ANPEP, RBM22, PHACTR1, CARS2, PSMD11, ING1, TPM1, MOCOS, NAXD,
DHX34, STX12, TOM1L2, ECI2, EXOC1, SURF4, TMEM50A, RTN3, MPP2, KRT25, PPP6R2, PHKA1, GNAI3, TUBA3C, NDUFA10, FAM162A, MAOB, MAP1A, RARRES2, CTTN, RPS7, S100A14, KCND2, EIF4H, TCP1,
RPL23, PRKCSH, UQCR11, M6PR, ALOX5AP, ARHGEF12, ARHGAP21, POLD4, DNAJB7, RBP2, RNF141, ITSN1, DHX15, SEC23A, ATP6V1A, AARS1, NUP160, HSPB1, PDK1, YAE1, SLC12A4, ARMC1, ADAM22, IGBP1C, ACTC1,
SVOP, MS4A7, SERPINC1, RPL32, VGLL4, WDR70, KCTD4, NAA10, CLEC7A, VPS26A, PCMTD1, ARHGDIA, DTWD1, KGD4, TLR2, GBP4, MT-ND3, THSD4, PRKCD, CDK16, INIP, RANGAP1, DECR1, TMEM62, DHRS4L2,
DDX19B, UBXN7, GFM1, KIAA0513, GABRD, PPP1R1A, NSFL1C, TRPC5, SEPTIN3, PDCD10, DCTN1, ANK2, CENPH, GOLGA1, ITGAV, HNRNPLL, DCPH1, PDP1, SEC13, EVI5, HNRNPH2, RPS2, REEP1, TIMMDC1, GPD1,
SETSIP, METTL3, HAGH, ABCB9, EFEMP2, PSPC1, SEMA6A, RHEBL1, MTCH2, ELP5, GSTA3, PSIP1, PNP, GPSM1, TMSB4X, HMGCS2, SRL, TRAP1, EIF3D, STAU1, ME2, CACNG3, ADCK1, GSKIP, DCAF7,
ARFIP2, RBMX, DHRS1, VAPA, NDRG1, B3GAT3, LTV1, MAGEH1, RHBDF1, ADAT1, PLEKHA7, SPRED2, PIK3C3, NGB, AKR1B10, HOOK3, TTC8, RPLP1, SERPINB4, KLF13, STX1A, PPP1R9A, POU3F4, TRNT1, CLMN,
SLC25A19, TPR, AKAP7, NPEPL1, AMBP, NFAM1, CTBP2, CDC45, PDPK2P, ELF2, ARL2BP, DMAC2L, MRPL21, TRMT6, CYP4V2
